CPC007 A375 6H-vorinostat-10.0
Homo sapiens, Enrichr library LINCS L1000 Chem Pert

Set type: genes differentially expressed after treatment with a drug or compound
Resource: https://clue.io/

Up-regulated or higher (141):
- ANGEL2 (angel homolog 2)
- BNIP3 (BCL2 interacting protein 3)
- CA5BP1 (carbonic anhydrase 5B pseudogene 1)
- GHR (growth hormone receptor)
- AKR1C2 (aldo-keto reductase family 1 member C2)
- COPS8 (COP9 signalosome subunit 8)
- APOOL (apolipoprotein O like)
- ARHGAP28 (Rho GTPase activating protein 28)
- HBS1L (HBS1 like translational GTPase)
- CCND2 (cyclin D2)
- ZNF586 (zinc finger protein 586)
- FBXO24 (F-box protein 24)
- CDKN2A (cyclin dependent kinase inhibitor 2A)
- NSG2 (neuronal vesicle trafficking associated 2)
- PPIG (peptidylprolyl isomerase G)
- CACNA1D (calcium voltage-gated channel subunit alpha1 D)
- ATXN2L (ataxin 2 like)
- CREBL2 (cAMP responsive element binding protein like 2)
- LARP1 (La ribonucleoprotein 1, translational regulator)
- CFH (complement factor H)
- CREG1 (cellular repressor of E1A stimulated genes 1)
- AURKA (aurora kinase A)
- APAF1 (apoptotic peptidase activating factor 1)
- ABR (ABR activator of RhoGEF and GTPase)
- PGM1 (phosphoglucomutase 1)
- NPM1 (nucleophosmin 1)
- TGOLN2 (trans-golgi network protein 2)
- RELB (RELB proto-oncogene, NF-kB subunit)
- PLS1 (plastin 1)
- MAP3K4 (mitogen-activated protein kinase kinase kinase 4)
- ALAS1 (5'-aminolevulinate synthase 1)
- CBFB (core-binding factor subunit beta)
- TRIM2 (tripartite motif containing 2)
- ITGB3 (integrin subunit beta 3)
- BLNK (B cell linker)
- DRD1 (dopamine receptor D1)
- CCDC144A (coiled-coil domain containing 144A)
- CANX (calnexin)
- BCL7C (BAF chromatin remodeling complex subunit BCL7C)
- ABRAXAS2 (abraxas 2, BRISC complex subunit)
- ANKRA2 (ankyrin repeat family A member 2)
- ARFIP2 (ARF interacting protein 2)
- ARL4C (ARF like GTPase 4C)
- APIP (APAF1 interacting protein)
- DECR2 (2,4-dienoyl-CoA reductase 2)
- MELK (maternal embryonic leucine zipper kinase)
- KCNAB1 (potassium voltage-gated channel subfamily A regulatory beta subunit 1)
- ATAD2 (ATPase family AAA domain containing 2)
- CASQ2 (calsequestrin 2)
- ATP6V1F (ATPase H+ transporting V1 subunit F)
- BASP1 (brain abundant membrane attached signal protein 1)
- GRK6 (G protein-coupled receptor kinase 6)
- NFIB (nuclear factor I B)
- IGHM (immunoglobulin heavy constant mu)
- ATP6V0E1 (ATPase H+ transporting V0 subunit e1)
- BECN1 (beclin 1)
- DNMT3L (DNA methyltransferase 3 like)
- ANGPTL4 (angiopoietin like 4)
- ITPR2 (inositol 1,4,5-trisphosphate receptor type 2)
- CPS1 (carbamoyl-phosphate synthase 1)
- ETV2 (ETS variant transcription factor 2)
- BIRC2 (baculoviral IAP repeat containing 2)
- COPZ2 (coat protein complex I subunit zeta 2)
- MCOLN1 (mucolipin TRP cation channel 1)
- RRAGA (Ras related GTP binding A)
- ART1 (ADP-ribosyltransferase 1)
- CCKBR (cholecystokinin B receptor)
- CDC20 (cell division cycle 20)
- CDK13 (cyclin dependent kinase 13)
- ETF1 (eukaryotic translation termination factor 1)
- GADD45A (growth arrest and DNA damage inducible alpha)
- EXOC7 (exocyst complex component 7)
- COL1A1 (collagen type I alpha 1 chain)
- GNAS (GNAS complex locus)
- IDS (iduronate 2-sulfatase)
- GOLGA1 (golgin A1)
- SDHAF3 (succinate dehydrogenase complex assembly factor 3)
- DUSP1 (dual specificity phosphatase 1)
- CD1B (CD1b molecule)
- ATP5PF (ATP synthase peripheral stalk subunit F6)
- RETREG2 (reticulophagy regulator family member 2)
- C6orf62 (chromosome 6 open reading frame 62)
- ADAR (adenosine deaminase RNA specific)
- CAT (catalase)
- HSPH1 (heat shock protein family H (Hsp110) member 1)
- COPS7B (COP9 signalosome subunit 7B)
- FUT1 (fucosyltransferase 1 (H blood group))
- ALDH7A1 (aldehyde dehydrogenase 7 family member A1)
- BLOC1S1 (biogenesis of lysosomal organelles complex 1 subunit 1)
- CHMP4A (charged multivesicular body protein 4A)
- XK (X-linked Kx blood group antigen, Kell and VPS13A binding protein)
- CORO1A (coronin 1A)
- AKAP8L (A-kinase anchoring protein 8 like)
- ACOX1 (acyl-CoA oxidase 1)
- CRISP1 (cysteine rich secretory protein 1)
- DDX42 (DEAD-box helicase 42)
- DMAC2 (distal membrane arm assembly component 2)
- ZSCAN32 (zinc finger and SCAN domain containing 32)
- CCNA1 (cyclin A1)
- CCR9 (C-C motif chemokine receptor 9)
- RASA1 (RAS p21 protein activator 1)
- CMPK1 (cytidine/uridine monophosphate kinase 1)
- ORC1 (origin recognition complex subunit 1)
- CALCRL (calcitonin receptor like receptor)
- PAGR1 (PAXIP1 associated glutamate rich protein 1)
- IFT74 (intraflagellar transport 74)
- MPIG6B (megakaryocyte and platelet inhibitory receptor G6b)
- CHRDL1 (chordin like 1)
- NPY (neuropeptide Y)
- CDO1 (cysteine dioxygenase type 1)
- EIF3A (eukaryotic translation initiation factor 3 subunit A)
- GNAI2 (G protein subunit alpha i2)
- MLLT11 (MLLT11 transcription factor 7 cofactor)
- CDKL3 (cyclin dependent kinase like 3)
- MAPK9 (mitogen-activated protein kinase 9)
- COL18A1 (collagen type XVIII alpha 1 chain)
- GUCY1B1 (guanylate cyclase 1 soluble subunit beta 1)
- HMOX2 (heme oxygenase 2)
- CLCA2 (chloride channel accessory 2)
- GJB5 (gap junction protein beta 5)
- MEAK7 (MTOR associated protein MEAK7)
- CD8B (CD8 subunit beta)
- ANAPC5 (anaphase promoting complex subunit 5)
- HIGD1B (HIG1 hypoxia inducible domain family member 1B)
- GTF2H3 (general transcription factor IIH subunit 3)
- HESX1 (HESX homeobox 1)
- FBXL12 (F-box and leucine rich repeat protein 12)
- DST (dystonin)
- HEG1 (heart development protein with EGF like domains 1)
- DNAH3 (dynein axonemal heavy chain 3)
- XIST (X inactive specific transcript)
- MRPL40 (mitochondrial ribosomal protein L40)
- NOLC1 (nucleolar and coiled-body phosphoprotein 1)
- ARHGDIA (Rho GDP dissociation inhibitor alpha)
- CTSZ (cathepsin Z)
- CAPN9 (calpain 9)
- FSHB (follicle stimulating hormone subunit beta)
- MTERF3 (mitochondrial transcription termination factor 3)
- APOE (apolipoprotein E)
- ESRRA (estrogen related receptor alpha)
- ABCB4 (ATP binding cassette subfamily B member 4)

Down-regulated or lower (101):
- ACKR2 (atypical chemokine receptor 2)
- ACTN4 (actinin alpha 4)
- ACTR2 (actin related protein 2)
- ADAMTS12 (ADAM metallopeptidase with thrombospondin type 1 motif 12)
- ADM (adrenomedullin)
- ADSL (adenylosuccinate lyase)
- AGER (advanced glycosylation end-product specific receptor)
- AHI1 (Abelson helper integration site 1)
- ALX3 (ALX homeobox 3)
- ALX4 (ALX homeobox 4)
- AP3B1 (adaptor related protein complex 3 subunit beta 1)
- ARHGAP33 (Rho GTPase activating protein 33)
- ARID5B (AT-rich interaction domain 5B)
- ARIH2 (ariadne RBR E3 ubiquitin protein ligase 2)
- ARL3 (ARF like GTPase 3)
- ASGR1 (asialoglycoprotein receptor 1)
- ASMT (acetylserotonin O-methyltransferase)
- ATAD3A (ATPase family AAA domain containing 3A)
- ATP4B (ATPase H+/K+ transporting subunit beta)
- AUH (AU RNA binding methylglutaconyl-CoA hydratase)
- BDH2 (3-hydroxybutyrate dehydrogenase 2)
- BHLHE40 (basic helix-loop-helix family member e40)
- BLK (BLK proto-oncogene, Src family tyrosine kinase)
- BMP4 (bone morphogenetic protein 4)
- BRD3 (bromodomain containing 3)
- BTG3 (BTG anti-proliferation factor 3)
- CAMSAP2 (calmodulin regulated spectrin associated protein family member 2)
- CASP3 (caspase 3)
- CASP6 (caspase 6)
- CCDC88A (coiled-coil and HOOK domain protein 88A)
- CDC14A (cell division cycle 14A)
- CDHR1 (cadherin related family member 1)
- CDK5RAP3 (CDK5 regulatory subunit associated protein 3)
- CDV3 (CDV3 homolog)
- CHMP1B (charged multivesicular body protein 1B)
- CISD1 (CDGSH iron sulfur domain 1)
- CLIC3 (CLIC family member 3)
- CNN3 (calponin 3)
- COA1 (cytochrome c oxidase assembly factor 1)
- CPEB3 (cytoplasmic polyadenylation element binding protein 3)
- CRHR2 (corticotropin releasing hormone receptor 2)
- CROCC (ciliary rootlet coiled-coil, rootletin)
- CSPG5 (chondroitin sulfate proteoglycan 5)
- CTRL (chymotrypsin like)
- DDX3X (DEAD-box helicase 3 X-linked)
- DIP2C (DIP2 acetate--CoA ligase C (putative))
- DMAC2L (distal membrane arm assembly component 2 like)
- DNAH17 (dynein axonemal heavy chain 17)
- DNAI2 (dynein axonemal intermediate chain 2)
- EIF4A1 (eukaryotic translation initiation factor 4A1)
- ELF5 (E74 like ETS transcription factor 5)
- EPHA4 (EPH receptor A4)
- EPO (erythropoietin)
- EXOSC4 (exosome component 4)
- FBN1 (fibrillin 1)
- FERMT2 (FERM domain containing kindlin 2)
- FGA (fibrinogen alpha chain)
- FGFR2 (fibroblast growth factor receptor 2)
- FHL2 (four and a half LIM domains 2)
- FPGT (fucose-1-phosphate guanylyltransferase)
- GABRR2 (gamma-aminobutyric acid type A receptor subunit rho2)
- GNPDA1 (glucosamine-6-phosphate deaminase 1)
- GORASP2 (golgi reassembly stacking protein 2)
- GPR137 (G protein-coupled receptor 137)
- GTF2H5 (general transcription factor IIH subunit 5)
- H3C8 (H3 clustered histone 8)
- HAUS5 (HAUS augmin like complex subunit 5)
- HBB (hemoglobin subunit beta)
- HFE (homeostatic iron regulator)
- HLA-DMA (major histocompatibility complex, class II, DM alpha)
- HMG20B (high mobility group 20B)
- HR44
- HTR3A (5-hydroxytryptamine receptor 3A)
- HUS1 (HUS1 checkpoint clamp component)
- IL4R (interleukin 4 receptor)
- JMJD6 (jumonji domain containing 6, arginine demethylase and lysine hydroxylase)
- JPT2 (Jupiter microtubule associated homolog 2)
- KCNA6 (potassium voltage-gated channel subfamily A member 6)
- LINC01565 (long independently transcribed non-coding RNA 1565)
- LPGAT1 (lysophosphatidylglycerol acyltransferase 1)
- MAPKAPK2 (MAPK activated protein kinase 2)
- METRN (meteorin, glial cell differentiation regulator)
- MPP3 (MAGUK p55 scaffold protein 3)
- NUS1P3 (NUS1 pseudogene 3)
- PCM1 (pericentriolar material 1)
- PDE4DIP (phosphodiesterase 4D interacting protein)
- PGRMC1 (progesterone receptor membrane component 1)
- PRR15L (proline rich 15 like)
- RAB11FIP2 (RAB11 family interacting protein 2)
- RECK (reversion inducing cysteine rich protein with kazal motifs)
- RFX5 (regulatory factor X5)
- RPN1 (ribophorin I)
- RUVBL1 (RuvB like AAA ATPase 1)
- S100A13 (S100 calcium binding protein A13)
- SESN1 (sestrin 1)
- SH3BP5 (SH3 domain binding protein 5)
- TMCO1 (transmembrane and coiled-coil domains 1)
- TNPO2 (transportin 2)
- TSPAN3 (tetraspanin 3)
- TUBB6 (tubulin beta 6 class V)
- VPS72 (vacuolar protein sorting 72 homolog)
